Organism: Homo sapiens
Source: Harmonizome dataset Tahoe Therapeutics Tahoe 100M Perturbation Atlas
Set type: drug perturbation
Association: gene-drug perturbation associations by differential expression of gene following drug perturbation
Measurement: gene expression by RNA-seq

Increased expression (100):
- FAT1 (FAT atypical cadherin 1)
- GAPDH (glyceraldehyde-3-phosphate dehydrogenase)
- TXNRD1 (thioredoxin reductase 1)
- EEF2 (eukaryotic translation elongation factor 2)
- MYH9 (myosin heavy chain 9)
- FLNA (filamin A)
- HSPA5 (heat shock protein family A (Hsp70) member 5)
- MED13L (mediator complex subunit 13L)
- TPM3 (tropomyosin 3)
- HSPA8 (heat shock protein family A (Hsp70) member 8)
- ZFAND3 (zinc finger AN1-type containing 3)
- HSPA9 (heat shock protein family A (Hsp70) member 9)
- SRRM2 (serine/arginine repetitive matrix 2)
- OGA (O-GlcNAcase)
- TENM3 (teneurin transmembrane protein 3)
- EEF1A1 (eukaryotic translation elongation factor 1 alpha 1)
- SNRNP200 (small nuclear ribonucleoprotein U5 subunit 200)
- NUP58 (nucleoporin 58)
- EIF4B (eukaryotic translation initiation factor 4B)
- HUWE1 (HECT, UBA and WWE domain containing E3 ubiquitin protein ligase 1)
- EIF3A (eukaryotic translation initiation factor 3 subunit A)
- SPTBN1 (spectrin beta, non-erythrocytic 1)
- ARHGEF12 (Rho guanine nucleotide exchange factor 12)
- ITGB1 (integrin subunit beta 1)
- CAPRIN1 (cell cycle associated protein 1)
- EXOC6B (exocyst complex component 6B)
- ATAD2 (ATPase family AAA domain containing 2)
- ITGA2 (integrin subunit alpha 2)
- GPHN (gephyrin)
- PLEC (plectin)
- TRIP12 (thyroid hormone receptor interactor 12)
- TOP2B (DNA topoisomerase II beta)
- SLC7A11 (solute carrier family 7 member 11)
- H1-4 (H1.4 linker histone, cluster member)
- EGLN1 (egl-9 family hypoxia inducible factor 1)
- EIF5 (eukaryotic translation initiation factor 5)
- EIF4G1 (eukaryotic translation initiation factor 4 gamma 1)
- KIF1B (kinesin family member 1B)
- MNAT1 (MNAT1 component of CDK activating kinase)
- MATR3 (matrin 3)
- KIF5B (kinesin family member 5B)
- HNRNPA1 (heterogeneous nuclear ribonucleoprotein A1)
- PDIA3 (protein disulfide isomerase family A member 3)
- ARL15 (ARF like GTPase 15)
- MARK3 (microtubule affinity regulating kinase 3)
- UBA2 (ubiquitin like modifier activating enzyme 2)
- VPS54 (VPS54 subunit of GARP complex)
- PARD3B (par-3 family cell polarity regulator beta)
- TNRC6A (trinucleotide repeat containing adaptor 6A)
- NCKAP1 (NCK associated protein 1)
- TM9SF2 (transmembrane 9 superfamily member 2)
- GARS1 (glycyl-tRNA synthetase 1)
- PCM1 (pericentriolar material 1)
- VPS13A (vacuolar protein sorting 13 homolog A)
- PLEKHA5 (pleckstrin homology domain containing A5)
- SAMD12 (sterile alpha motif domain containing 12)
- DYNC1H1 (dynein cytoplasmic 1 heavy chain 1)
- RPL3 (ribosomal protein L3)
- KLC1 (kinesin light chain 1)
- UBR5 (ubiquitin protein ligase E3 component n-recognin 5)
- CALR (calreticulin)
- ASNS (asparagine synthetase (glutamine-hydrolyzing))
- RBM39 (RNA binding motif protein 39)
- PDE4D (phosphodiesterase 4D)
- PHC3 (polyhomeotic homolog 3)
- XPO1 (exportin 1)
- CARD16 (caspase recruitment domain family member 16)
- XRCC6 (X-ray repair cross complementing 6)
- PKP4 (plakophilin 4)
- KPNA4 (karyopherin subunit alpha 4)
- RAD23B (RAD23 nucleotide excision repair protein B)
- CAPZA2 (capping actin protein of muscle Z-line subunit alpha 2)
- CAMSAP2 (calmodulin regulated spectrin associated protein family member 2)
- YWHAZ (tyrosine 3-monooxygenase/tryptophan 5-monooxygenase activation protein zeta)
- HERC1 (HECT and RLD domain containing E3 ubiquitin protein ligase family member 1)
- NAMPT (nicotinamide phosphoribosyltransferase)
- USP6NL (USP6 N-terminal like)
- SFPQ (splicing factor proline and glutamine rich)
- EIF4G2 (eukaryotic translation initiation factor 4 gamma 2)
- PELI1 (pellino E3 ubiquitin protein ligase 1)
- VPS13C (vacuolar protein sorting 13 homolog C)
- IQGAP1 (IQ motif containing GTPase activating protein 1)
- KMT2C (lysine methyltransferase 2C)
- PRKAR1A (protein kinase cAMP-dependent type I regulatory subunit alpha)
- RAB6A (RAB6A, member RAS oncogene family)
- TRIM44 (TRIM family member 44)
- SHROOM3 (shroom family member 3)
- TBC1D5 (TBC1 domain family member 5)
- HIF1A (hypoxia inducible factor 1 subunit alpha)
- CEP192 (centrosomal protein 192)
- PDK3 (pyruvate dehydrogenase kinase 3)
- CAMKMT (calmodulin-lysine N-methyltransferase)
- NUP153 (nucleoporin 153)
- HADHA (hydroxyacyl-CoA dehydrogenase trifunctional multienzyme complex subunit alpha)
- MYO6 (myosin VI)
- ABCD3 (ATP binding cassette subfamily D member 3)
- PPP1CB (protein phosphatase 1 catalytic subunit beta)
- SLK (STE20 like kinase)
- SCARB2 (scavenger receptor class B member 2)
- TMED2 (transmembrane p24 trafficking protein 2)

Decreased expression (100):
PTMA TMSB10 NDRG1 TPT1 HSP90AA1 ERRFI1 EGR1 GBE1 RPS8 RPL35A RPS6 TBC1D22A SERINC5 MT2A INTS6 PATJ MCL1 RPLP0 RPL34 PKM RPLP1 ACTG1 CTBP2 HMGA1 POTEF
S100A9 SLC2A3 RPS24 NFAT5 PHLDA1 LDHA PABPC1 KRT19 RPL23 RPLP2 LRRC23 RPS13 RBPJ RAD51B RPS21 SLC38A2 RACK1 RPL37A HSPD1 RPS19 RPS25 SCARB1 CEMIP2 KRT18 RPL32
S100A6 TPM4 HMGB1 TUBA1B ANKRD12 HLA-A RPL31 P4HB RPL26 RPS3 RPL7A VCL ARIH1 IFITM3 RPL18 RPL11 KDM4C S100A10 RPL37 JUN HDLBP CACNB4 RPL7 ZSWIM6 SLC38A1
RPS29 HMGA2 LMNA SLC5A3 SPDYA RPS14 MYO1E HSP90B1 PERP RPS16 RSF1 RPL9 RPL27A RPS11 GNAS TUBB SLC25A37 SDC4 KLF6 TGFB1 N4BP2L2 RPS15 RPS27A TUBB4B VEGFA

Gene set: Pyridoxine (hydrochloride)_HCT15
Pyridoxine (hydrochloride) perturbation in HCT15 cell line (Tahoe Therapeutics)
